Organism: Homo sapiens
Source: Harmonizome dataset Tahoe Therapeutics Tahoe 100M Perturbation Atlas
Set type: drug perturbation
Association: gene-drug perturbation associations by differential expression of gene following drug perturbation
Measurement: gene expression by RNA-seq

Increased expression (100):
- LGR5 (leucine rich repeat containing G protein-coupled receptor 5)
- PLAT (plasminogen activator, tissue type)
- AKAP12 (A-kinase anchoring protein 12)
- ITPRID2 (ITPR interacting domain containing 2)
- TOP2A (DNA topoisomerase II alpha)
- GBE1 (1,4-alpha-glucan branching enzyme 1)
- EEF2 (eukaryotic translation elongation factor 2)
- SPTBN1 (spectrin beta, non-erythrocytic 1)
- NFAT5 (nuclear factor of activated T cells 5)
- SOS1 (SOS Ras/Rac guanine nucleotide exchange factor 1)
- EFNA5 (ephrin A5)
- FMN1 (formin 1)
- RASSF8 (Ras association domain family member 8)
- MKI67 (marker of proliferation Ki-67)
- MYH9 (myosin heavy chain 9)
- SETD5 (SET domain containing 5)
- CTNNB1 (catenin beta 1)
- AFF4 (ALF transcription elongation factor 4)
- ASPM (assembly factor for spindle microtubules)
- CLTC (clathrin heavy chain)
- TRIO (trio Rho guanine nucleotide exchange factor)
- CEMIP (cell migration inducing hyaluronidase 1)
- PRKRIP1 (PRKR interacting protein 1)
- AMOTL1 (angiomotin like 1)
- HNRNPU (heterogeneous nuclear ribonucleoprotein U)
- MAP1B (microtubule associated protein 1B)
- GPC5 (glypican 5)
- HIF1A (hypoxia inducible factor 1 subunit alpha)
- WDR45B (WD repeat domain 45B)
- FNDC3B (fibronectin type III domain containing 3B)
- SHB (SH2 domain containing adaptor protein B)
- ZNF148 (zinc finger protein 148)
- AFF3 (ALF transcription elongation factor 3)
- ASAP1 (ArfGAP with SH3 domain, ankyrin repeat and PH domain 1)
- MBNL2 (muscleblind like splicing regulator 2)
- SCD (stearoyl-CoA desaturase)
- DST (dystonin)
- ITGA2 (integrin subunit alpha 2)
- DPH6 (diphthamine biosynthesis 6)
- CD55 (CD55 molecule (Cromer blood group))
- GULP1 (GULP PTB domain containing engulfment adaptor 1)
- CEP170 (centrosomal protein 170)
- PHIP (PHIP subunit of CUL4-Ring ligase complex)
- CENPF (centromere protein F)
- USP8 (ubiquitin specific peptidase 8)
- TBC1D22A (TBC1 domain family member 22A)
- UNC5C (unc-5 netrin receptor C)
- SMURF2 (SMAD specific E3 ubiquitin protein ligase 2)
- MARK3 (microtubule affinity regulating kinase 3)
- TBL1XR1 (TBL1X/Y related 1)
- COG5 (component of oligomeric golgi complex 5)
- NAA16 (N-alpha-acetyltransferase 16, NatA auxiliary subunit)
- PLEKHA5 (pleckstrin homology domain containing A5)
- TPR (translocated promoter region, nuclear basket protein)
- EIF4A2 (eukaryotic translation initiation factor 4A2)
- OGA (O-GlcNAcase)
- MLLT10 (MLLT10 histone lysine methyltransferase DOT1L cofactor)
- STARD4 (StAR related lipid transfer domain containing 4)
- EPAS1 (endothelial PAS domain protein 1)
- SERINC1 (serine incorporator 1)
- STT3B (STT3 oligosaccharyltransferase complex catalytic subunit B)
- TENT4A (terminal nucleotidyltransferase 4A)
- ARID5B (AT-rich interaction domain 5B)
- ZBTB20 (zinc finger and BTB domain containing 20)
- NPAS3 (neuronal PAS domain protein 3)
- ZDHHC17 (zDHHC palmitoyltransferase 17)
- CCNY (cyclin Y)
- RFC3 (replication factor C subunit 3)
- GRB2 (growth factor receptor bound protein 2)
- MYO9A (myosin IXA)
- RASGRF2 (Ras protein specific guanine nucleotide releasing factor 2)
- ZFC3H1 (zinc finger C3H1-type containing)
- RHOA (ras homolog family member A)
- SLC44A1 (solute carrier family 44 member 1)
- NUMA1 (nuclear mitotic apparatus protein 1)
- USP34 (ubiquitin specific peptidase 34)
- PDE3A (phosphodiesterase 3A)
- SETBP1 (SET binding protein 1)
- CCDC93 (CCC complex scaffolding subunit CCDC93)
- YEATS2 (YEATS domain containing 2)
- CYB5B (cytochrome b5 type B)
- SCN9A (sodium voltage-gated channel alpha subunit 9)
- UBA6 (ubiquitin like modifier activating enzyme 6)
- MRTFA (myocardin related transcription factor A)
- PTPRE (protein tyrosine phosphatase receptor type E)
- ETNK1 (ethanolamine kinase 1)
- SLC6A6 (solute carrier family 6 member 6)
- EEF1A1 (eukaryotic translation elongation factor 1 alpha 1)
- RUNX1 (RUNX family transcription factor 1)
- BTRC (beta-transducin repeat containing E3 ubiquitin protein ligase)
- COL4A5 (collagen type IV alpha 5 chain)
- VGF (VGF nerve growth factor inducible)
- ZKSCAN1 (zinc finger with KRAB and SCAN domains 1)
- NUDT3 (nudix hydrolase 3)
- ADGRG6 (adhesion G protein-coupled receptor G6)
- GNPDA1 (glucosamine-6-phosphate deaminase 1)
- USP53 (ubiquitin specific peptidase 53)
- CDH10 (cadherin 10)
- STAG2 (STAG2 cohesin complex component)
- NEK7 (NIMA related kinase 7)

Decreased expression (100):
- IGF2 (insulin like growth factor 2)
- GAPDH (glyceraldehyde-3-phosphate dehydrogenase)
- DDX1 (DEAD-box helicase 1)
- RPS6 (ribosomal protein S6)
- RPL23 (ribosomal protein L23)
- LSAMP (limbic system associated membrane protein)
- PTMA (prothymosin alpha)
- VIM (vimentin)
- HSP90AA1 (heat shock protein 90 alpha family class A member 1)
- RPLP1 (ribosomal protein lateral stalk subunit P1)
- RPL35A (ribosomal protein L35a)
- RPL19 (ribosomal protein L19)
- TPT1 (tumor protein, translationally-controlled 1)
- B2M (beta-2-microglobulin)
- PABPC1 (poly(A) binding protein cytoplasmic 1)
- TMSB10 (thymosin beta 10)
- ACTG1 (actin gamma 1)
- LRFN5 (leucine rich repeat and fibronectin type III domain containing 5)
- RPS19 (ribosomal protein S19)
- SPARC (secreted protein acidic and cysteine rich)
- TLE4 (TLE family member 4, transcriptional corepressor)
- RPL34 (ribosomal protein L34)
- RPL26 (ribosomal protein L26)
- RHOBTB3 (Rho related BTB domain containing 3)
- RPLP0 (ribosomal protein lateral stalk subunit P0)
- RPS25 (ribosomal protein S25)
- RPS29 (ribosomal protein S29)
- RPS24 (ribosomal protein S24)
- FNBP1 (formin binding protein 1)
- RPL38 (ribosomal protein L38)
- PTPRD (protein tyrosine phosphatase receptor type D)
- EXT1 (exostosin glycosyltransferase 1)
- RPS16 (ribosomal protein S16)
- RPS14 (ribosomal protein S14)
- FTH1 (ferritin heavy chain 1)
- RPS12 (ribosomal protein S12)
- P4HB (prolyl 4-hydroxylase subunit beta)
- FTL (ferritin light chain)
- NAP1L1 (nucleosome assembly protein 1 like 1)
- GNAS (GNAS complex locus)
- RPS8 (ribosomal protein S8)
- ZNF292 (zinc finger protein 292)
- RPS23 (ribosomal protein S23)
- RPL31 (ribosomal protein L31)
- IRF2BP2 (interferon regulatory factor 2 binding protein 2)
- ARIH1 (ariadne RBR E3 ubiquitin protein ligase 1)
- SYT1 (synaptotagmin 1)
- RACK1 (receptor for activated C kinase 1)
- ENAH (ENAH actin regulator)
- RPL12 (ribosomal protein L12)
- BCAS3 (BCAS3 microtubule associated cell migration factor)
- HILPDA (hypoxia inducible lipid droplet associated)
- RPS27 (ribosomal protein S27)
- TOMM20 (translocase of outer mitochondrial membrane 20)
- RBMS3 (RNA binding motif single stranded interacting protein 3)
- RBM39 (RNA binding motif protein 39)
- ANKS1B (ankyrin repeat and sterile alpha motif domain containing 1B)
- S100A9 (S100 calcium binding protein A9)
- POTEF (POTE ankyrin domain family member F)
- MX2 (MX dynamin like GTPase 2)
- NUCKS1 (nuclear casein kinase and cyclin dependent kinase substrate 1)
- RPL9 (ribosomal protein L9)
- CRH (corticotropin releasing hormone)
- FOXN3 (forkhead box N3)
- RBPJ (recombination signal binding protein for immunoglobulin kappa J region)
- RPS17 (ribosomal protein S17)
- GATA3 (GATA binding protein 3)
- RPL32 (ribosomal protein L32)
- LRP1B (LDL receptor related protein 1B)
- SOX4 (SRY-box transcription factor 4)
- RPL17-C18orf32 (RPL17-C18orf32 readthrough)
- RPL7A (ribosomal protein L7a)
- RPL37A (ribosomal protein L37a)
- ESF1 (ESF1 nucleolar pre-rRNA processing protein)
- NME2 (NME/NM23 nucleoside diphosphate kinase 2)
- COL1A1 (collagen type I alpha 1 chain)
- REV3L (REV3 like, DNA directed polymerase zeta catalytic subunit)
- ZMIZ1 (zinc finger MIZ-type containing 1)
- YBX1 (Y-box binding protein 1)
- PNISR (PNN interacting serine and arginine rich protein)
- RPL36 (ribosomal protein L36)
- MEIS2 (Meis homeobox 2)
- RSF1 (remodeling and spacing factor 1)
- RPL35 (ribosomal protein L35)
- ZSWIM6 (zinc finger SWIM-type containing 6)
- RPL27 (ribosomal protein L27)
- B3GALT1 (beta-1,3-galactosyltransferase 1)
- MARCKS (myristoylated alanine rich protein kinase C substrate)
- CNTN4 (contactin 4)
- EIF5B (eukaryotic translation initiation factor 5B)
- RAB7A (RAB7A, member RAS oncogene family)
- RPS3 (ribosomal protein S3)
- RPS2 (ribosomal protein S2)
- TRA2A (transformer 2 alpha homolog)
- LIMA1 (LIM domain and actin binding 1)
- CEMIP2 (cell migration inducing hyaluronidase 2)
- PPM1D (protein phosphatase, Mg2+/Mn2+ dependent 1D)
- FHIT (fragile histidine triad diadenosine triphosphatase)
- TNFRSF10B (TNF receptor superfamily member 10b)
- NFE2L2 (NFE2 like bZIP transcription factor 2)

Gene set: Dapagliflozin_CHP-212
Dapagliflozin perturbation in CHP-212 cell line (Tahoe Therapeutics)
